# CRCGN009_HEPG2_24H:M03

Organism: Homo sapiens
Source: Harmonizome dataset Carcinogenome Chemical Perturbation Carcinogenicity Signatures
Set type: small molecule perturbation
Association: gene-small molecule perturbation associations by differential expression of gene following small molecule perturbation
Measurement: gene expression by L1000 assay

di(2-ethylhexyl)phthalate 10.0 um perturbation at 24 h in HEPG2 (Carcinogenome)

Increased expression (22):
- TIMM22 (translocase of inner mitochondrial membrane 22)
- MAP7 (microtubule associated protein 7)
- PPARG (peroxisome proliferator activated receptor gamma)
- KLHL21 (kelch like family member 21)
- CARMIL1 (capping protein regulator and myosin 1 linker 1)
- E2F2 (E2F transcription factor 2)
- CLPX (caseinolytic mitochondrial matrix peptidase chaperone subunit X)
- DIPK1A (divergent protein kinase domain 1A)
- PLSCR1 (phospholipid scramblase 1)
- CCL2 (C-C motif chemokine ligand 2)
- GPER1 (G protein-coupled estrogen receptor 1)
- GSTZ1 (glutathione S-transferase zeta 1)
- GATA2 (GATA binding protein 2)
- SFTPB (surfactant protein B)
- CNPY3 (canopy FGF signaling regulator 3)
- IKBKE (inhibitor of nuclear factor kappa B kinase subunit epsilon)
- NUDT9 (nudix hydrolase 9)
- JADE2 (jade family PHD finger 2)
- PLSCR3 (phospholipid scramblase 3)
- CCNF (cyclin F)
- PTK2 (protein tyrosine kinase 2)
- ZFP36 (ZFP36 zinc finger CCCH-type)

Decreased expression (27):
DNAJA3, ZDHHC6, NGRN, ZNF586, RPS4Y1, C2CD5, IARS2, CNDP2, PUF60, CDC20, LDHD, RGS2, PCNA, HERPUD1, ADI1, FBXL12, SCRIB, ZMIZ1, ALDH7A1, NSDHL, MACF1, MICU2, NRIP1, FIS1, NVL,
GPAA1, HYOU1
